# cinchocaine-4068

Organism: Homo sapiens
Source: Harmonizome dataset CMAP Signatures of Differentially Expressed Genes for Small Molecules
Set type: small molecule perturbation
Association: gene-small molecule associations by differential expression of gene following small molecule perturbation
Measurement: gene expression by microarray

Increased expression (99):
AGAP2, AKR1C4, ARHGAP26, ARVCF, ATP6V0A2, BCL2L10, BEGAIN, BGN, BTN3A1, BTNL3, C5AR2, CACFD1, CACNB1, CASP1, CDK5R2, CHD5, CLCA2, CLCN4, CLEC11A, CLEC3B, CLEC4M, CLTA, DCAF15, DYRK1B, ENPP2,
ENTPD1, ENTPD2, EPB41L4A, EPO, EPS8L3, ESR1, EVI2A, FAS, FCAR, FER1L4, GJA8, GLRA1, GRIA3, HAL, HAVCR1, HLA-DOA, HSD3B2, HTR4, IGHG1, IL10, INO80B, KALRN, KCNJ4, KLRK1, LILRB3,
LIPG, LOC100287590, LRRC37BP1, MAG, MC3R, MCF2, MVD, MYL11, NFASC, NR2E3, NRXN2, OMD, PADI4, PCDHA9, PDE4DIP, PGLYRP1, PHF3, PIK3R3, PLAAT2, PLK4, PNLIPRP2, PPP1R16B, PPP4R4, PRAMEF10, RNF126P1,
RYR1, SARM1, SEMA6D, SIGLEC8, SLC26A4, SLCO1A2, SNCG, SNRNP200, SORBS1, SPON1, SUGP1, SULT4A1, TFAP2B, TLR1, TPM2, TRIM15, TRIM48, TRPV4, TTC12, ULBP1, UNC13A, VRTN, XAF1, YES1

Decreased expression (99):
- ABHD18 (abhydrolase domain containing 18)
- ACADSB (acyl-CoA dehydrogenase short/branched chain)
- AKTIP (AKT interacting protein)
- ALS2CL (ALS2 C-terminal like)
- AOC2 (amine oxidase copper containing 2)
- ATP10D (ATPase phospholipid transporting 10D (putative))
- B3GNT2 (UDP-GlcNAc:betaGal beta-1,3-N-acetylglucosaminyltransferase 2)
- BAG4 (BAG cochaperone 4)
- BAHCC1 (BAH domain and coiled-coil containing 1)
- BFSP1 (beaded filament structural protein 1)
- BHLHE41 (basic helix-loop-helix family member e41)
- BICRA (BRD4 interacting chromatin remodeling complex associated protein)
- CA5BP1 (carbonic anhydrase 5B pseudogene 1)
- CCZ1B (CCZ1B vacuolar protein trafficking and biogenesis associated)
- CDKL3 (cyclin dependent kinase like 3)
- CLGN (calmegin)
- CPAP (centrosome assembly and centriole elongation protein)
- CTSO (cathepsin O)
- DENND4A (DENN domain containing 4A)
- DNAJA3 (DnaJ heat shock protein family (Hsp40) member A3)
- DYNC1I1 (dynein cytoplasmic 1 intermediate chain 1)
- EFNA3 (ephrin A3)
- EIF5A2 (eukaryotic translation initiation factor 5A2)
- ENTR1 (endosome associated trafficking regulator 1)
- FAM86C1P (family with sequence similarity 86 member C1, pseudogene)
- FBXL6 (F-box and leucine rich repeat protein 6)
- FPGS (folylpolyglutamate synthase)
- GALNT14 (polypeptide N-acetylgalactosaminyltransferase 14)
- GDAP1 (ganglioside induced differentiation associated protein 1)
- GLS2 (glutaminase 2)
- GNA13 (G protein subunit alpha 13)
- GPR3 (G protein-coupled receptor 3)
- GTF2H2B (general transcription factor IIH subunit 2B (pseudogene))
- H1-3 (H1.3 linker histone, cluster member)
- H4C3 (H4 clustered histone 3)
- HDAC5 (histone deacetylase 5)
- HEATR3 (HEAT repeat containing 3)
- HOXC8 (homeobox C8)
- HPS6 (HPS6 biogenesis of lysosomal organelles complex 2 subunit 3)
- IL10RB (interleukin 10 receptor subunit beta)
- IMPACT (impact RWD domain protein)
- IMPDH1 (inosine monophosphate dehydrogenase 1)
- KLF13 (KLF transcription factor 13)
- L2HGDH (L-2-hydroxyglutarate dehydrogenase)
- MANEA (mannosidase endo-alpha)
- MCTP1 (multiple C2 and transmembrane domain containing 1)
- MICAL3 (microtubule associated monooxygenase, calponin and LIM domain containing 3)
- MPI (mannose phosphate isomerase)
- MSANTD2 (Myb/SANT DNA binding domain containing 2)
- MTG1 (mitochondrial ribosome associated GTPase 1)
- MYL9 (myosin light chain 9)
- MYLIP (myosin regulatory light chain interacting protein)
- MYLK (myosin light chain kinase)
- NDE1 (nudE neurodevelopment protein 1)
- NFKBIL1 (NFKB inhibitor like 1)
- NR1H3 (nuclear receptor subfamily 1 group H member 3)
- NT5C (5', 3'-nucleotidase, cytosolic)
- NTSR1 (neurotensin receptor 1)
- NUS1P3 (NUS1 pseudogene 3)
- NXPE3 (neurexophilin and PC-esterase domain family member 3)
- OR2F1 (olfactory receptor family 2 subfamily F member 1)
- PAQR6 (progestin and adipoQ receptor family member 6)
- PCYT2 (phosphate cytidylyltransferase 2, ethanolamine)
- PHLDA3 (pleckstrin homology like domain family A member 3)
- PLEKHO1 (pleckstrin homology domain containing O1)
- PLEKHO2 (pleckstrin homology domain containing O2)
- PNPLA6 (patatin like domain 6, lysophospholipase)
- PPCDC (phosphopantothenoylcysteine decarboxylase)
- PRR15L (proline rich 15 like)
- PYCR3 (pyrroline-5-carboxylate reductase 3)
- RAB23 (RAB23, member RAS oncogene family)
- RAPSN (receptor associated protein of the synapse)
- RFTN1 (raftlin, lipid raft linker 1)
- RGL1 (ral guanine nucleotide dissociation stimulator like 1)
- RPL23AP32 (ribosomal protein L23a pseudogene 32)
- RRAGB (Ras related GTP binding B)
- SAYSD1 (SAYSVFN motif domain containing 1)
- SCAND1 (SCAN domain containing 1)
- SCEL (sciellin)
- SCYL2 (SCY1 like pseudokinase 2)
- SGPP1 (sphingosine-1-phosphate phosphatase 1)
- SLC26A6 (solute carrier family 26 member 6)
- SLC30A1 (solute carrier family 30 member 1)
- THEM6 (thioesterase superfamily member 6)
- TICAM1 (TIR domain containing adaptor molecule 1)
- TM7SF3 (transmembrane 7 superfamily member 3)
- TMC5 (transmembrane channel like 5)
- TRDMT1 (tRNA aspartic acid methyltransferase 1)
- TRIM45 (tripartite motif containing 45)
- ULBP2 (UL16 binding protein 2)
- WDR46 (WD repeat domain 46)
- ZBED1 (zinc finger BED-type containing 1)
- ZC3H12A (zinc finger CCCH-type containing 12A)
- ZNF16 (zinc finger protein 16)
- ZNF217 (zinc finger protein 217)
- ZNF606 (zinc finger protein 606)
- ZNF668 (zinc finger protein 668)
- ZNF76 (zinc finger protein 76)
- ZW10 (zw10 kinetochore protein)
